# SUCNR1 knockdown 96h A375

Organism: Homo sapiens
Source: Enrichr library L1000 Kinase and GPCR Perturbations
Set type: genes differentially expressed after knockdown, knockout, mutation or overexpression of the named gene
Resource: https://clue.io/

Up-regulated or higher (300):
APAF1, FEZ2, MLLT1, SPART, DENND6B, AFF2, DOCK6, IFNA16, LIPE, ATP8B3, KLF17P1, MEGF8, LOC100130354, ABCC9, MC3R, CD22, KIF1A, RPS6KA6, NPFFR1, HIVEP1, ARFRP1, CRX, ETS1, PDE1C, LOC100294145,
PLA2G4C, APC2, MYCNOS, SEC14L4, NEU2, TPMT, KXD1, THPO, CHRNE, MYO7B, ZFR2, SPATA6L, APIP, TCL6, RGS3, SMAP1, KISS1, TASL, EPHA5, CD80, JADE2, KCNA4, GEMIN8, LPAR3, CLN8,
ARL4D, ACTG1, NUDT7, S1PR5, USP34, MAGEC3, ZBTB7C, CLSPN, EFNA2, KCNH1, LLPH, ORC3, RO60, RPS6KA5, SPAM1, OTOF, DMWD, TRPA1, DRD4, AGTR2, CALCRL, ZBTB32, HNF4A, BTN2A2, CEP164,
ZMIZ2, C5AR2, SMIM8, MAP1LC3B, FGD1, PTPN21, ZFP30, MYH15, OPCML, IGHMBP2, DTNB, NDUFA8, ZNF510, BRF1, PRSS2, TBC1D30, NPC1, SLC9A1, TACR2, ITGA2, PTGER1, KCNQ2, PIP4K2C, TRAPPC9, C13ORF41,
SLC9A7, USP13, RIOX2, CEP41, KLHL22, GPX5, MBL1P, TICAM1, WRNIP1, CEP83, ATXN3, TRAF3IP2, CACNA2D1, FGF14, CACNA1B, PAPPA2, MTHFR, FUT3, SLC14A2, SLC26A1, VAC14, BRSK2, EML2, PAX8, GRIK3,
CEACAM3, SLC25A24, MYO6, KCTD5, TDRD12, TAS2R14, NME8, PCDHGA8, FN3KRP, RPL34, FEZF2, KCNH6, PITPNM3, MSI1, GPR68, ADAM5, INTS1, ZNF343, KIR3DS1, COL15A1, LSM7, OTOR, C1QL1, PEX5L, INO80B,
LOC57399, SP3P, WIZ, KCNMB2, HOXD9, PLEKHH3, KRT33B, AHSA1, DDR1-DT, LOC100287590, PXN, ZNF587, HCG4B, TMEM39B, ITSN2, BTG4, MMP27, CCT8L2, ZMYND11, DUS2, ADAM8, RGS6, CBX8, ZNF814, CLBA1,
EPCIP, SARDH, BAIAP3, MRPL41, TAAR2, DGCR5, AKAP6, EXO5, ETV3, RECQL5, ILRUN, EEF1AKMT2, CXXC4, TEX13A, ASIP, VPS35L, HCRT, HOXB8, AIRE, MBD2, AP5Z1, SLC19A4P, INHA, HEY1, AKAP8L,
GRIA4, CEMP1, DLEC1, MARCHF3, EFCAB14, CXCR3, H4C7, IL36R, AFDN, SLC4A5, HEXB, ADAM10, TAF6L, FUT5, RIBC2, FAT1, HYDIN, PRR14, AMPD2, SSTR3, MAGIX, MTMR8, MYO3A, ZNF287, LARP6,
SLC22A14, HSP90AA1, SYT12, SQOR, KRT12, CNGA3, GPR176, GPATCH4, KCNQ4, GPR75, MKRN3, USP6, GPR25, MEAK7, NPPB, MED9, RAB27B, NTN3, ZNF771, AGAP1, FRMPD1, LCN1, EBLN2, LOC100170939, ANXA10,
ZNF839, POMC, OBSCN, IFNA7, GSC2, ZNF440, CHRM4, FRAS1, IDH3G, KIF5C, SFRP5, KIAA1654, SOX1, CDH15, CFAP410, CHAT, IFNA21, MRTFA, PCDHGC3, MTAP, KRI1, FOXJ2, SCARF1, CRYBB2, TTLL5,
PRND, P4HTM, FGF22, SPTBN5, FETUB, EIF4A3, KIR2DL1, GP6, NPAP1, ZNF135, SLC38A7, RGS14, SOX14, SPRR3, SOS2, ZNF205-AS1, RIMS2, CCDC57, HTR6, RAPGEF3, NPFF, SHOX2, OPN1SW, CDX2, FSCN2

Down-regulated or lower (300):
AAAS, ABRAXAS2, ACAT1, ACSF2, ADAM17, ADGRF1, ADH7, ADPGK, ADRA2C, ADSL, ALG6, ALS2CL, ANKZF1, AP5S1, APOE, APOL6, APPBP2, ARMCX5, ARRB1, ASAP3, ATAD3A, ATAD5, ATF2, ATP2B3, BAG1,
BCAS2, BDH1, BFAR, BLTP3B, BRINP2, BTN3A1, BUB1, C11orf58, C1orf174, C3, CCDC28A, CCN3, CCNB1IP1, CCNC, CCNT2, CCS, CDK13, CDK2, CENPS, CFAP44, CGRRF1, CHRNA5, CNTRL, COASY, COPS8,
CORO7, COX10, CPA2, CPLX2, CPS1-IT1, CR1, CREBZF, CRYGC, CSPP1, CTAGE9, CUL5, CYP2A7, CYP4A11, DALRD3, DCTN6, DDOST, DDX23, DENND1A, DIAPH3, DLEU2, DNA2, DNAJC11, DNM1, DOLPP1, DPH2,
DVL1, DYNC1LI1, EDEM1, EEF1A1, EMP2, ENTPD7, EXOSC7, EXT1, F10, F12, FAM204A, FAM66D, FASTKD2, FEV, FGB, FGF6, FOLR2, FOXRED2, FZR1, GALK1, GAS2, GDF9, GET3, GFER, GGA2,
GIP, GLE1, GNAS, GNAT3, GOSR1, GRAP2, GTPBP4, H1-6, HCFC1, HDAC3, HECA, HMGCS1, HMHB1, HNF1B, ICMT, IFIT2, IFIT3, IFNA10, IFT56, IGHV5-78, IL11RA, IL17RC, INHBA, ITGA7, ITPK1,
KANK3, KCNC2, KIF15, KIFBP, KLF2, KLF4, KMT5B, KRT2, KRT38, KYAT1, L1CAM, LEPR, LINC00328, LINC01963, LIPA, LMTK2, LMX1B, LOC729799, LSAMP, LTC4S, LYRM2, MAP7D3, MEGF6, MGST2, MID1IP1,
MIPEP, MMP17, MNMIP1, MTIF2, MTNR1B, NAA80, NDC1, NEIL3, NELFB, NELFE, NIPSNAP1, NOC2L, NPAS1, NSL1, NUP160, NUP205, OAS3, OBI1, OCRL, ODR4, OR7E36P, P4HA2, PAFAH1B2, PAK2, PANX1,
PAX9, PCNA, PGK1, PIGC, PIGK, PIGQ, PIK3R4, PKM, PLEKHM2, PLK4, POLR2C, PON2, PPP2R5A, PPP4R2, PPP4R3B, PRDM5, PRIM1, PRKAA2, PRORP, PROS1, PRUNE1, PSAT1, PSMD5, PTENP1, PTGDR,
PTGER3, PTPRJ, PUM3, QTRT2, RAB26, RAB6A, RAC3, RAD9A, RCC1L, RHBG, RNFT1, RORB, RPL22, RPL23A, RPL32, RPL36A, RPL39, RPL41, RPL7A, RPS14, RPS18, RPS2, RPS23, RPS24, RPSA,
RTCB, RUSF1, SCLY, SDAD1, SDF4, SEC23A, SEM1, SERINC1, SIDT2, SIKE1, SIRPB1, SKAP2, SLC12A3, SLC15A1, SLC25A14, SLC27A5, SLC35F6, SLC36A1, SLC39A8, SLC5A7, SLFN12, SMPD1, SNRK, SNRPC, SNX10,
SNX4, SNX6, SPC25, SPIN1, SSUH2, STAT4, STMN3, STOML1, STRN, STT3A, TARBP2, TGS1, THAP11, THOC5, TKFC, TM2D1, TM9SF3, TMEM109, TMEM164, TMEM168, TMEM209, TMPO, TMPRSS5, TNFRSF1A, TNNC1,
TP53BP2, TRAF6, TSPYL2, TTC1, TTC12, TUBA1C, TUBA4A, TUBD1, TUBGCP4, TYR, TYRO3, UBIAD1, URI1, USF2, USP16, VCAN, WDR12, XKR8, XYLB, ZBTB7A, ZDHHC18, ZDHHC3, ZFPL1, ZNF174, ZNF428
